CHRNA9
Homo sapiens, Harmonizome dataset LINCS L1000 CMAP CRISPR Knockout Consensus Signatures

cholinergic receptor, nicotinic, alpha 9 (neuronal). This gene is a member of the ligand-gated ionic channel family and nicotinic acetylcholine receptor gene superfamily. It encodes a plasma membrane protein that forms homo- or hetero-oligomeric divalent cation channels. This protein is involved in cochlea hair cell development and is also expressed in the outer hair cells (OHCs) of the adult cochlea. [provided by RefSeq, Feb 2012] (NCBI Entrez Gene Database, 55584)

Link: https://ncbi.nlm.nih.gov/gene/55584
Set type: gene perturbation
Association: gene-gene associations by differential expression of gene A following perturbation of gene B
Measurement: gene expression by L1000 assay

Increased expression (249):
PRKCA, CHP1, HMGCS1, CSGALNACT1, JCHAIN, GPRC5B, GALNT14, ALCAM, PRAME, RRAGA, ADD3, RHOB, SPARC, RBM34, FBXO11, POU2AF1, IFI16, TARBP1, PRKACB, HSPB1, IGFBP2, KCNJ16, GPRC5A, RPS4Y1, FCGBP,
CD93, TGM2, IRS2, PCDH9, PDE4B, MAGEA3, NRN1, TFPI2, MAGEA12, RPS26, TNFAIP3, GNPTAB, CXCL1, IGLL1, AKAP12, TSC22D1, MYH10, PLGRKT, ARHGDIB, MYO5A, LXN, RCAN1, IMPDH2, XPNPEP1, TRIM14,
NIPSNAP1, PRKCH, MSMB, TMEM255A, A2M, POMZP3, GNAQ, EHD3, SMARCA1, GPD1L, PON2, AKT3, IPO13, PNMA8A, QPCT, MTIF2, PLK1, RARRES1, ZFP36L2, ECPAS, NME4, LRP4, RUNX3, FKBP11, TARP,
DLD, DHTKD1, PDE8B, HGSNAT, ORAI3, SORL1, GPX1, CXCL5, NANS, IGFBP1, CX3CL1, LAMC1, FXYD5, MAGED1, PTPRK, ABCG2, FABP7, TOMM20, TMEM243, CHPT1, STOM, ALDH5A1, COPS7A, FRAT2, PIP,
SLC38A10, ERAP2, ANKRD13C-DT, FCGR2A, SARAF, TENT5C, CD81, RNF144A, MET, ZBTB16, RAB13, DNAJA1, CHST11, ATP5PD, TRIOBP, TRIB2, HLA-DRA, SMARCD2, MZB1, IGFBP4, FIS1, AUTS2, PRPF4, CTSB, EPRS1,
CD74, GNAS, BTG2, SF3A1, ALDH3A1, HMMR, SORD, PLP1, MMD, NKX3-1, TPD52, OXLD1, MTMR4, ADGRG6, PCTP, RFNG, AGBL5, SHCBP1, IL7R, CD52, KIF23, CRYBG1, GPM6B, MRTFB, PSMB8,
MALL, PRNP, IQCK, TNFSF10, PRAF2, FAM171A1, RETREG1, CD27, KLRC3, LTA4H, ITGB3, TUBA1A, ANXA1, KRT15, RGS1, CCDC47, AMZ2, CST7, TAL1, SLCO1B3, SLC1A1, ELK3, MAOA, VWF, FXR1,
CTSS, GALNT7, HSPD1, SHOC2, MAGEA4, ACOX2, ID3, ABCC4, STON1, SLA, KIF5C, FTSJ3, TMX4, CFB, GZMK, ZDHHC4, ATP5MC2, RFC2, AQP9, PARN, CERS6, C3, DDX42, SRBD1, CTNNA2,
NFIB, GREB1, ST8SIA1, PRPSAP1, SPOCK2, TGFBR2, CNTN1, UFSP2, DNTT, BID, MLANA, REEP5, TMT1A, GIMAP6, BTN3A2, ITGA3, IL2RG, BAG3, SAT1, PCSK1, ACP3, LAPTM4B, CYFIP2, PTP4A1, CYP24A1,
FTO, HCLS1, ESD, CDKN1A, C1orf115, GALNT2, LEF1, SLC39A8, PRKAR1A, KLRK1, UBAP2, SCN3A, STEAP1, KYNU, ARG2, TCTN3, APOBEC3B, BCAS3, EPAS1, LTF, LAMB1, ID1, APOO, TBC1D4

Decreased expression (250):
G0S2, AKR1C2, CHI3L1, TMSB15A, TAGLN, NEAT1, LCP1, DNAJA3, S100A9, GSTM3, KRT16, KRT19, SLC38A1, AKR1C3, TIMM22, TFF3, MMP1, NFATC3, SCGB1D2, S100A8, AMIGO2, TNNT1, AKAP8, SELENOP, RHOBTB3,
ANGPT1, SCGB2A1, IMPA2, TIMP3, RTN2, SDC2, IGFBP5, PTGER3, ELN, MEIS2, MIR22HG, IL17RB, ENPP1, POLR2D, HOPX, CA2, DCN, HSPB8, KRT23, SDC4, TPPP3, SPINK1, ACTC1, COL3A1, SFRP4,
AKR1C1, KCNE4, WSB1, FGL2, SLN, PLA2G2A, CDKN2C, LAMP5, NUPR1, CRISP3, HS2ST1, S100A14, ACKR3, ANXA5, DDR2, AKR7A2, PTP4A3, HOXC6, PHACTR2, ACADVL, ANK2, TUFT1, GATA6, PAX6, LOXL1,
PKP2, PCGF3, NINJ2, FLNC, PKIA, ADAMTS5, RGS16, DYNLL1, NBPF10, HSPB7, PPIF, SLC75A1, RPL10, DMD, CCNL2, NPR3, LGR4, CDH11, EGLN3, POSTN, CCL8, SEPTIN10, BST2, SLIT2, IFI44L,
MEIS1, PEG3, HSD17B2, PLIN1, MACROH2A1, FMOD, HEPH, CSRP3, GCH1, WLS, PROM1, AMOTL2, P3H2, LPCAT1, ARID4A, CD36, CCND1, HNMT, DHRS2, ESR1, ATP2A3, PPL, FABP4, SOWAHC, ASNS,
GREM1, COMP, STC2, SKIC2, C7, NCOA3, TGFBR3, CRLF1, ADIPOQ, NDP, AOPEP, CXCL14, DDX39A, SFTPC, CLTB, GPC3, MTA1, CGRRF1, VPS72, UFM1, CCNA2, CEACAM6, MAPK6, ZNF83, RGL1,
GUCY2C, TWIST1, C4BPA, RCAN2, SERPINA5, GPX3, PPP1R3C, CREB1, REXO2, DNAJB6, TGFB3, PCSK6, AGT, PENK, SLCO4A1, GLS, WNT11, CADM1, LILRA4, ABCB6, GATM, ASPN, RAB25, CXCL2, AKR7A3,
OBSL1, BSG, ASPA, GOLT1B, DSP, SRRM2, GAS1, AGR2, SH3GL3, ZNF468, ZNF415, ITPR3, REC8, PTGIS, TMEM165, IDH3A, RARRES2, PERP, TFRC, CYB5A, TM7SF2, XAF1, HILPDA, GSTT1, KRT17,
UCP2, GBP1, OAZ1, ECM2, IRF8, PDLIM3, RECQL, REEP1, OGT, PKM, ADM, CIDEC, ZC2HC1A, CDKN2A, PCK1, RAMP1, DUSP5, C4BPB, CDKN1C, KLF6, NNAT, NREP, CHKA, HPGD, DPP4,
AZU1, ZNF432, PLCB3, PDZRN3, AGPAT2, NUP210, TNNI2, TOP6BL, AURKB, PLCXD1, TOX3, PDPK1, COL16A1, SCGN, LYN, MAN2A1, HOXB6, LSR, CD164, TENT5A, KRT7, TTN, PDLIM5, CALCA, MGLL
